Organism: Rattus norvegicus
Source: Enrichr library TG GATES 2020
Set type: genes differentially expressed in rat or human cells and tissues after a compound
Resource: https://toxico.nibiohn.go.jp/english/

Genes (438):
Abcb1a, Abcc3, Abcc8, Abcd3, Abcg2, Abcg5, Abcg8, Abhd1, Abhd16a, Abhd2, Abhd6, Ablim3, Abtb3, Acaa2, Acacb, Acad10, Acad11, Acadl, Acadvl, Acat1, Acbd4, Acmsd, Aco1, Aco2, Acot1,
Acot12, Acot2, Acot3, Acot4, Acot7, Acot8, Acot9, Acsl3, Acsm3, Acsm5, Adam22, Adamts5, Adgrg2, Adh4, Adh7, Adig, Adra1b, Adss1, Agpat3, Agtr1a, Ahctf1, Aig1, Alcam, Aldh1a1, Aldh1a7,
Aldh1l2, Aldh5a1, ALDR5, Anxa4, Anxa7, Dao, Apoa4, Apom, Aqp3, Aqp7, Arsb, Asah2, Asb5, Asns, Asrgl1, Ass1, Atf5, Atp2b2, Awat1, B4galt1, Bbs2, Bcar3, Bcl2l11, Bhlhe40, Bmf,
C20h6orf136, C5h1orf50, C8h11orf65, Ca2, Ca5a, Ca5b, Ca8, Cacna1f, Cacna2d3, Cadps2, Cavin3, Ccdc62, Ccno, Cd276, Cd46, Cd63, Cdkl2, Cdkn3, Cds1, Cela1, Chchd10, Chchd6, Chmp1b, Chrna2, Cidea,
Cirbp, Cklf, Cldn10, Clec2d2l2, Clmb, Cltb, Cmya5, Coa5, Comp, Comtd1, Coq10a, Coq2, Coro2a, Cpt1a, Cpt1b, Cpt2, Cr1l, Crat, Creld2, Crem, Crot, Csrp1, Cxcl9, Cyfip2, Cyp17a1,
Cyp1a2, Cyp2a1, Cyp2d4, Cyp2f4, Cyp2j4, Cyp2t1, Cyp2u1, Cyp3a23-3a1, Cyp4a1, Cyp4a3, Cyp4a8, Cyp4f17, Cyp8b1, Cystm1, Dab1, Dact2, Ddah1, Ddhd1, Decr1, Decr2, Dhrs1, Dhrs4, Dixdc1, Ech1, Echdc1,
Eci1, Eci2, Ehhadh, Elapor1, Elovl6, Enc1, Epb41l5, Epcam, Epha2, Eri2, Ero1b, Esr1, Etfdh, Extl1, Fabp7, Fads2, Fam117b, Fasn, Fbxo46, Fgfr3, Fn3k, Foxp2, G0s2, Gcdh, Gde1,
Gemin8, Giot1, Gls2, GM14744, Gnai3, Gnat3, Gpd2, Gpr108, Gramd2b, Grhl3, Gsdmd, Gsta3, Gstm3, Gstm7, Gstp3, Gstt3, Gulo, Hadha, Hadhb, Hdc, Hdhd3, Hexd, Hibch, Hlcs, Hmgcl,
Hmgcr, Hmgcs2, Homer1, Hs6st1, Hsd17b4, Hsd17b7, Hsdl2, Hspb1, Hsph1, Hyal3, Hyls1, Hyou1, Icoslg, Id2, Idi1, Idua, Ifnar2, Ift122, Ift25, Ift81, Igfals, Igfbp2, Igfbp3, Il1r1, Il1rn,
Inhba, Inhbe, Irs2, Kcnj15, Kcnj8, Khk, Kifc3, Klf12, Lgals3, Lima1, Lin7a, Lmo7, LOC100912469, LOC102546784, LOC134484068, LOC290071, LOC501038, Lox, Lpcat3, Lpin2, Lpl, Lrp3, Ltbp4, Ltc4s, Magee1,
Me1, Mecr, METTL7A1, Mfhas1, Mgat4b, Mgll, Micu2, Mid1ip1, Mipep, Mknk2, Mmd2, Mmp15, Mnd1, Mpc2, Mrpl14, Msmo1, Mtmr7, Mup4l1, Mx2, Myo5b, Nabp1, Nap1l1, Nat8, Nbn, Nceh1,
Nectin3, Nfe2, Nim1k, Ninj2, Nipal2, Nox4, Npdc1, Nr1d2, Nr1i3, Nr3c1, Nudt6, Nutf2, Oaf, Obp3, Ociad2, Ocln, Olr59, Orc3, Otub2, P2ry2, Palmd, Pank1, Papss2, Paqr9, Parp14,
Pclaf, Pdk4, Per2, Pex11a, Pex19, Pggt1b, Pgrmc2, Phlda3, Pira2, Pklr, Plce1, Plcxd2, Plin5, Pmm1, Pnpla3, Polg, Popdc2, Ppara, Ppp1r10, Ppp1r14a, Ppp1r3b, Ppp2r1b, Pprc1, Pradc1, Praf2,
Prkab1, Prodh1, Prodh2, Pter, Ptprn2, Pts, Qpct, R3hdm2, Rab30, Rbbp8, Rbp2, Rcan1, Rex1bd, Rgs16, Rhof, Rnaseh2c, Rnf144a, Rnf31, Rogdi, Rpp38, Rprm, Rps24, Rtn4, Rtn4rl2, Rwdd3,
S1pr1, Sat2, Sbspon, Scpep1, Sdf2l1, Selenop, Selenow, Serpina7, Sez6, Sgf29, Sh2d4a, Sh3d19, Shisa3, Simc1, Slc13a4, Slc1a2, Slc22a5, Slc22a8, Slc25a20, Slc25a25, Slc25a45, Slc26a1, Slc27a2, Slc29a1, Slc30a1,
Slc35d2, Slc39a8, Ca1, Slc41a2, Slc43a1, Slc46a1, Slc4a4, Slc9a9, Slc9d1, Slco1a4, Smco4, Smim1, Snx10, Socs2, Xdh, Sorl1, Spice1, Spin2b, Spink1, Spmip11, Sqle, Srd5a1, Ssx2ip, St3gal1, St6gal1,
St6galnac3, Stac3, Stn1, Stradb, Suclg1, Sugct, Tbc1d9, Tgfbr1, TIC1, Timm10b, Tkfc, Tmem106b, Tmem14c, Tmem37, Tnfaip3, Trim25, Tsc22d1, Tstd3, Tsx, Tusc3, Ugp2, Ugt2b34l1, Usp38, Vegfb, Veph1,
Vldlr, Vnn1, Vwa8, Wfdc1, Xpnpep2, Yars2, Zdhhc2, Zdhhc23, Zfp644, Zfp697, Zfp758, Zkscan1, Zwint

Gene set: 7d BBr
